Gene set: BRD-K12184916_NVP-BEZ235_BT20_24_h_3.33_um
Species: Homo sapiens
Database: Harmonizome dataset LINCS L1000 CMAP Signatures of Differentially Expressed Genes for Small Molecules
Set type: small molecule perturbation
Association: gene-small molecule associations by differential expression of gene following small molecule perturbation
Measurement: gene expression by L1000 assay

Increased expression (114):
- HECA (HECA ribonucleoprotein granule regulator)
- CXCL8 (C-X-C motif chemokine ligand 8)
- UBE2B (ubiquitin conjugating enzyme E2 B)
- FAM117A (family with sequence similarity 117 member A)
- SATB1 (SATB homeobox 1)
- DHRS3 (dehydrogenase/reductase 3)
- SNAP23 (synaptosome associated protein 23)
- CALCOCO1 (calcium binding and coiled-coil domain 1)
- FCGBP (Fc gamma binding protein)
- PPFIBP2 (PPFIB scaffold protein 2)
- MAN2B1 (mannosidase alpha class 2B member 1)
- TLE2 (TLE family member 2, transcriptional corepressor)
- GLUL (glutamate-ammonia ligase)
- FOXO4 (forkhead box O4)
- SAT1 (spermidine/spermine N1-acetyltransferase 1)
- HBP1 (HMG-box transcription factor 1)
- PSPH (phosphoserine phosphatase)
- TNFSF10 (TNF superfamily member 10)
- CYTH1 (cytohesin 1)
- CST1 (cystatin SN)
- LRP10 (LDL receptor related protein 10)
- LGALS8 (galectin 8)
- TGFB1I1 (transforming growth factor beta 1 induced transcript 1)
- GSDMB (gasdermin B)
- KDM3A (lysine demethylase 3A)
- CD55 (CD55 molecule (Cromer blood group))
- CCNG2 (cyclin G2)
- TBC1D15 (TBC1 domain family member 15)
- REEP5 (receptor accessory protein 5)
- PMEL (premelanosome protein)
- LTBP1 (latent transforming growth factor beta binding protein 1)
- LMBRD1 (LMBR1 domain containing 1)
- STXBP2 (syntaxin binding protein 2)
- MT1F (metallothionein 1F)
- STON1 (stonin 1)
- SELENOP (selenoprotein P)
- PGGHG (protein-glucosylgalactosylhydroxylysine glucosidase)
- MAFF (MAF bZIP transcription factor F)
- F2RL1 (F2R like trypsin receptor 1)
- GDF15 (growth differentiation factor 15)
- RTN2 (reticulon 2)
- DNAJB2 (DnaJ heat shock protein family (Hsp40) member B2)
- ABHD4 (abhydrolase domain containing 4, N-acyl phospholipase B)
- LXN (latexin)
- IFITM1 (interferon induced transmembrane protein 1)
- IL6ST (interleukin 6 cytokine family signal transducer)
- SNCA (synuclein alpha)
- TAX1BP1 (Tax1 binding protein 1)
- YPEL5 (yippee like 5)
- FGFR3 (fibroblast growth factor receptor 3)
- SQSTM1 (sequestosome 1)
- OXTR (oxytocin receptor)
- DST (dystonin)
- SNHG32 (small nucleolar RNA host gene 32)
- COBL (cordon-bleu WH2 repeat protein)
- MARF1 (meiosis regulator and mRNA stability factor 1)
- MXI1 (MAX interactor 1, dimerization protein)
- CDKN1B (cyclin dependent kinase inhibitor 1B)
- MARCHF8 (membrane associated ring-CH-type finger 8)
- RNF103 (ring finger protein 103)
- HCLS1 (hematopoietic cell-specific Lyn substrate 1)
- KLHDC2 (kelch domain containing 2)
- H2AC25 (H2A clustered histone 25)
- RALGDS (ral guanine nucleotide dissociation stimulator)
- TFPI2 (tissue factor pathway inhibitor 2)
- RB1CC1 (RB1 inducible coiled-coil 1)
- GCC2 (GRIP and coiled-coil domain containing 2)
- PIK3IP1 (phosphoinositide-3-kinase interacting protein 1)
- NBR1 (NBR1 autophagy cargo receptor)
- RPL36 (ribosomal protein L36)
- CELF2 (CUGBP Elav-like family member 2)
- NIBAN1 (niban apoptosis regulator 1)
- RNASE4 (ribonuclease A family member 4)
- RGS5 (regulator of G protein signaling 5)
- WDTC1 (WD and tetratricopeptide repeats 1)
- ANKRD10 (ankyrin repeat domain 10)
- CDK19 (cyclin dependent kinase 19)
- RIOK3 (RIO kinase 3)
- INSR (insulin receptor)
- ERBB3 (erb-b2 receptor tyrosine kinase 3)
- TFPI (tissue factor pathway inhibitor)
- GPR137B (G protein-coupled receptor 137B)
- H2AC6 (H2A clustered histone 6)
- FOXN3 (forkhead box N3)
- HEY1 (hes related family bHLH transcription factor with YRPW motif 1)
- LAMP2 (lysosome associated membrane protein 2)
- CCDC28A (coiled-coil domain containing 28A)
- KLHL24 (kelch like family member 24)
- TPP1 (tripeptidyl peptidase 1)
- SOX4 (SRY-box transcription factor 4)
- NPDC1 (neural proliferation, differentiation and control 1)
- CD59 (CD59 molecule (CD59 blood group))
- GRN (granulin precursor)
- CTNNAL1 (catenin alpha like 1)
- PBXIP1 (PBX homeobox interacting protein 1)
- SOS2 (SOS Ras/Rho guanine nucleotide exchange factor 2)
- H1-0 (H1.0 linker histone)
- TGM2 (transglutaminase 2)
- PRAME (PRAME nuclear receptor transcriptional regulator)
- PLIN2 (perilipin 2)
- CYFIP2 (cytoplasmic FMR1 interacting protein 2)
- 1060P11.3
- QPCT (glutaminyl-peptide cyclotransferase)
- TMSB15A (thymosin beta 15A)
- CCPG1 (cell cycle progression 1)
- BACE2 (beta-secretase 2)
- INPP4B (inositol polyphosphate-4-phosphatase type II B)
- GDPD5 (glycerophosphodiester phosphodiesterase domain containing 5)
- SPSB3 (splA/ryanodine receptor domain and SOCS box containing 3)
- TYRP1 (tyrosinase related protein 1)
- IDS (iduronate 2-sulfatase)
- VPS13C (vacuolar protein sorting 13 homolog C)
- ANK3 (ankyrin 3)
- NEU1 (neuraminidase 1)

Decreased expression (91):
- AKR1C1 (aldo-keto reductase family 1 member C1)
- AKR1C2 (aldo-keto reductase family 1 member C2)
- AKR1C3 (aldo-keto reductase family 1 member C3)
- ATP1B1 (ATPase Na+/K+ transporting subunit beta 1)
- BIN1 (bridging integrator 1)
- BZW2 (basic leucine zipper and W2 domains 2)
- C1QBP (complement C1q binding protein)
- CACYBP (calcyclin binding protein)
- CASK (calcium/calmodulin dependent serine protein kinase)
- CD24 (CD24 molecule)
- CDC45 (cell division cycle 45)
- CDC6 (cell division cycle 6)
- CENPU (centromere protein U)
- CKLF (chemokine like factor)
- CKS1B (CDC28 protein kinase regulatory subunit 1B)
- CSE1L (chromosome segregation 1 like)
- CSTA (cystatin A)
- CTPS1 (CTP synthase 1)
- CXCL10 (C-X-C motif chemokine ligand 10)
- CXCL11 (C-X-C motif chemokine ligand 11)
- CXCL9 (C-X-C motif chemokine ligand 9)
- CYB561 (cytochrome b561)
- CYP1B1 (cytochrome P450 family 1 subfamily B member 1)
- DTL (denticleless E3 ubiquitin protein ligase adapter)
- EIF5A (eukaryotic translation initiation factor 5A)
- FASN (fatty acid synthase)
- FEN1 (flap structure-specific endonuclease 1)
- GINS1 (GINS complex subunit 1)
- GINS2 (GINS complex subunit 2)
- GPI (glucose-6-phosphate isomerase)
- HMGB1 (high mobility group box 1)
- HNRNPAB (heterogeneous nuclear ribonucleoprotein A/B)
- HPRT1 (hypoxanthine phosphoribosyltransferase 1)
- IGKV1-5 (immunoglobulin kappa variable 1-5)
- KDELR2 (KDEL endoplasmic reticulum protein retention receptor 2)
- KRT14 (keratin 14)
- KRT17 (keratin 17)
- LRP8 (LDL receptor related protein 8)
- MCAM (melanoma cell adhesion molecule)
- MCM10 (minichromosome maintenance 10 replication initiation factor)
- MCM2 (minichromosome maintenance complex component 2)
- MCM3 (minichromosome maintenance complex component 3)
- MCM4 (minichromosome maintenance complex component 4)
- MCM6 (minichromosome maintenance complex component 6)
- MMP12 (matrix metallopeptidase 12)
- MRPL12 (mitochondrial ribosomal protein L12)
- MRPS16 (mitochondrial ribosomal protein S16)
- MYBL2 (MYB proto-oncogene like 2)
- MYCBP (MYC binding protein)
- NME1 (NME/NM23 nucleoside diphosphate kinase 1)
- NPR3 (natriuretic peptide receptor 3)
- NRIP1 (nuclear receptor interacting protein 1)
- PAICS (phosphoribosylaminoimidazole carboxylase and phosphoribosylaminoimidazolesuccinocarboxamide synthase)
- PCLAF (PCNA clamp associated factor)
- PCNA (proliferating cell nuclear antigen)
- PEG10 (paternally expressed 10)
- PFN2 (profilin 2)
- PLOD2 (procollagen-lysine,2-oxoglutarate 5-dioxygenase 2)
- PNP (purine nucleoside phosphorylase)
- POLE2 (DNA polymerase epsilon 2, accessory subunit)
- PRMT1 (protein arginine methyltransferase 1)
- PSMG1 (proteasome assembly chaperone 1)
- PYCR1 (pyrroline-5-carboxylate reductase 1)
- RANBP1 (RAN binding protein 1)
- RFC3 (replication factor C subunit 3)
- RRM2 (ribonucleotide reductase regulatory subunit M2)
- S100A2 (S100 calcium binding protein A2)
- S100A6 (S100 calcium binding protein A6)
- S100A7 (S100 calcium binding protein A7)
- S100A8 (S100 calcium binding protein A8)
- S100A9 (S100 calcium binding protein A9)
- S100P (S100 calcium binding protein P)
- SDF2L1 (stromal cell derived factor 2 like 1)
- SEH1L (SEH1 like nucleoporin)
- SFN (stratifin)
- SKP2 (S-phase kinase associated protein 2)
- SLC43A3 (solute carrier family 43 member 3)
- SLPI (secretory leukocyte peptidase inhibitor)
- SNRNP25 (small nuclear ribonucleoprotein U11/U12 subunit 25)
- SRM (spermidine synthase)
- TCL1A (TCL1 family AKT coactivator A)
- TIMM8B (translocase of inner mitochondrial membrane 8 homolog B)
- TK1 (thymidine kinase 1)
- TMEM109 (transmembrane protein 109)
- TRIP13 (thyroid hormone receptor interactor 13)
- TUBB (tubulin beta class I)
- TYMS (thymidylate synthetase)
- UAP1 (UDP-N-acetylglucosamine pyrophosphorylase 1)
- WDR77 (WD repeat domain 77)
- YWHAH (tyrosine 3-monooxygenase/tryptophan 5-monooxygenase activation protein eta)
- ZWINT (ZW10 interacting kinetochore protein)
